Organism: Homo sapiens
Source: Harmonizome dataset NIBR DRUG-seq U2OS MoA Box Gene Expression Profiles
Set type: drug perturbation
Association: gene-drug perturbation associations by differential expression of gene following drug perturbation
Measurement: gene expression by RNA-seq

Increased expression (8):
- RPS5 (ribosomal protein S5)
- RPS14 (ribosomal protein S14)
- LGALS1 (galectin 1)
- TPSB2 (tryptase beta 2)
- FAU (FAU ubiquitin like and ribosomal protein S30 fusion)
- RPS29 (ribosomal protein S29)
- RPS21 (ribosomal protein S21)
- GSTP1 (glutathione S-transferase pi 1)

Decreased expression (9):
ATP6V0E1, TBC1D14, PRDX3, CIAO2A, DDX56, CCDC24, TRIM5, CDK13, UBAP2

Gene set: AF-13-LM61_10uM
Dose=10uM, Cyproheptadine, Histamine H1 Receptor Antagonists;5-HT2B Antagonists targeting HRH1, HTR2B (Novartis, 2913)
Link: https://pubchem.ncbi.nlm.nih.gov/compound/2913
